Organism: Homo sapiens
Source: Enrichr library LINCS L1000 Chem Pert
Set type: genes differentially expressed after treatment with a drug or compound
Resource: https://clue.io/

Up-regulated or higher (234):
AASS, ABHD17B, ACSF2, ACTG1, ADAM23, ADCYAP1, ADD1, ADH5, ADIPOR1, AGGF1, AGO2, AHR, AK2, AKIRIN2-AS1, AKR1A1, AKR1B1, AKR1C2, ALDOB, AMT, AMZ2, ANG, ANKRA2, ANKRD12, ANKRD17, ANKRD6,
ANP32A, ANXA2P1, ANXA2P2, APEH, APMAP, APOE, AQP1, ARF4, ARHGAP19, ARHGAP22, ARHGAP28, ARHGEF15, ARHGEF3, ARID1A, ASGR2, ASIC2, ASRGL1, ATG9A, ATP1A1, ATP5F1D, ATP8B3, ATXN2L, BAP1, BBX, BCL6,
BIK, BMP7, BNIP3, BRCA2, BRD3OS, BRS3, BSPRY, BTBD7, C11ORF48, C11orf71, C2CD3, C5, C6orf62, CA5BP1, CACNA1B, CACNA1D, CACNA1G, CACNG4, CALM3, CAPG, CAPN10, CAPN11, CAPZA2, CCDC106, CCDC144A,
CCDC90B, CCHCR1, CCL25, CCNB1, CCND3, CD81, CD99, CDH15, CDH3, CDHR1, CDKN2A, CFH, CHD1L, CHMP1B, CHRNA9, CLDN7, CLN8, CNPY2, CNTN1, COBL, COL1A1, CORO1B, CRABP1, CRAT, CREB3L1,
CRELD2, CRKL, CROCC, CSF2, CST8, CSTF2, CTBP1, CTRB2, CYP46A1, CZIB, DCAF10, DDX18, DDX28, DGKG, DICER1, DKK3, DLEC1, DNAI2, DNMT3L, DYNC1LI1, DYNLT1, EDEM3, EIF5B, ELL, ENDOU,
EP300, EPN2, EPOR, ERGIC3, ERLIN1, ETV2, EZH1, F13B, FAM53C, FAS, FBXL12, FBXO24, FOXRED2, FSCN1, FZR1, GABRB3, GADD45A, GAPDH, GCFC2, GPAA1, GPR22, GTF2H3, GYPA, HADH, HADHA,
HDGFL3, HEBP1, HEMK1, HFE, HGD, HIC2, HIGD1B, HIGD2A, HLF, HLTF, HMX1, HNF4G, HOMER2, HSP90B1, HSPH1, IL17RC, INPP5D, IRS4, ITGB3BP, ITGB5, ITGB6, ITPR1, JPT2, KBTBD2, KIF5C,
KNG1, LAMB4, LAP3, LIMCH1, LMX1B, LOXL1, LSM14A, MAIP1, MARS1, MCOLN1, MELK, MPC2, MPIG6B, MTMR1, MVB12B, NUSAP1, OAT, OGG1, PCM1, PHGDH, PKP3, PLS1, PMM2, PNMA2, PPP2R5D,
PRCP, PRKAG2, PSMD9, PTK2B, PUDP, PWP1, RABL6, RBMX, RBPMS, REEP5, RER1, RPS5, RTCB, RTN3, SH3BP5, SIRT3, SLC25A14, SMC1A, SPACA9, SPEN, STIMATE, STK25, SYNGR3, TBC1D1, TCERG1,
TFDP2, TIMP3, TKFC, UBQLN2, VAV3, VWA7, ZC3H7B, ZNF586, ZNF821

Down-regulated or lower (265):
FXYD7, DOK2, ARIH2, RAB27A, FER, DHRS7B, FKBP14, ANKLE2, ITFG1, CHKB, CD7, EGFR, CAPZA1, CADM4, CNOT4, HLA-DRA, ARF1, KDSR, GFRA3, KCNK15, NUP133, CAP2, CACNA1S, ARPC3, ACO2,
ACTL7A, ANKHD1, EPS8L2, AMH, TXNL4B, NT5DC2, BLCAP, CDC25A, FLJ13224, TBC1D31, CGGBP1, MACF1, ANK1, CTAG2, BCL6, AP3S2, EVX1, AGXT, KIR2DS5, CLEC5A, ELMO1, CD86, TIMM17B, AK4, CASK,
CPSF7, CEP57, MSH6, EFNA4, CASP2, DNAI1, STAT5B, DNAJC4, AKR1C1, GNLY, AFF1, DOT1L, EPRS1, HROB, KDR, CD68, APAF1, CES3, CD84, CCDC33, ADGRB3, FPGT, FXYD6, ALDH6A1, JMJD7,
GABRA4, CCT7, CD80, ADAR, ANXA2P3, CRYAB, EOGT, FTSJ1, AP1S1, PCM1, ADAMTS2, CENPA, GARNL3, PLCB3, RPN1, CLIC4, CLIC1, GRB14, IL16, WNT6, BTN3A1, CDH2, LAGE3, CALM3, ADAM5,
ATP5MJ, IHH, TSLIG2, DAXX, COMT, GABRA5, CD164, LHFPL6, CLEC1B, RETREG2, CHIC2, CD47, PSME2, CMA1, CD93, SHB, COPB2, GFPT1, LRRC41, H2AC8, CHST3, CALU, PSMD10, AGGF1, SACK1E,
CD4, ELAVL4, CRYZ, GAS7, BBIP1, HNRNPL, ASMT, LINC00652, CSNK1A1, ARHGAP26, ARL6IP4, COL5A1, FEV, ELK4, ASB1, ADAMTS7, GOLPH3, KIFBP, CYP1A1, MISP, CCL22, CCPG1, CSTF1, TACC2, ALDOA,
ACTR5, NRAS, CDC123, AMBN, C14orf93, CACNG1, WSB1, EPOR, CDKL5, ST3GAL5, USP22, EIF1, H1-1, PIP4K2B, LSR, CDC16, PIK3R4, ASB8, DZIP3, CHL1, CACNA1I, CLCA1, CTTN, HAND2, SUGCT,
MRPL15, LINC01565, CASKIN2, ELF4, COLEC12, ABHD5, CNTNAP1, ARHGDIB, CDHR5, PSMG1, PTK2, SPAG7, KIF14, FGFR1, RBM6, ATP6V0A2, KCND2, DUSP3, PPP2R5D, IGF2R, PRKACA, FDPS, GFI1B, ACOT7, DSP,
ADCY1, CDC14A, NCK2, DPT, PPAT, IKBKB, OXCT1, IFRD2, PAICS, GAD2, EPB41L1, NR1H2, DMPK, AP4S1, CHN2, TOR1A, SATB1, TGFBR2, GGA3, GTF2A1, ELAVL1, ATP6V1D, GPATCH3, CACNG2, CDKL3,
CDK1, GRSF1, COLQ, CIB2, NR4A3, MYL9, ADK, MGRN1, GATA3, HAUS6, BCAR3, TSPAN4, HSPA1A, ALDH18A1, FAM131A, GAB2, GARS1, DPF2, SLC39A4, FBXW4P1, SHC1, WDR26, NENF, GOLGB1, ACTB,
GRK3, ZC2HC1C, ERBB2, ATXN1, FLJ11292, DEGS1, GGA1, GPX1, ZNF862, BLMH, C11orf58, DHX16, CCL18, FLAD1, KYAT3

Set: CPC006 HT29 24H-BRD-A41451487-160.0
